# sulfabenzamide

Organism: Homo sapiens
Source: DSigDB
Evidence: expression signature from Connectivity Map microarrays

Down in HL60 cells (1):
- TAF15 (TATA-box binding protein associated factor 15)
